COQ6
Homo sapiens, Harmonizome dataset LINCS L1000 CMAP CRISPR Knockout Consensus Signatures

coenzyme Q6 monooxygenase. The protein encoded by this gene belongs to the ubiH/COQ6 family. It is an evolutionarily conserved monooxygenase required for the biosynthesis of coenzyme Q10 (or ubiquinone), which is an essential component of the mitochondrial electron transport chain, and one of the most potent lipophilic antioxidants implicated in the protection of cell damage by reactive oxygen species. Knockdown of this gene in mouse and zebrafish results in decreased growth due to increased apoptosis. Mutations in this gene are associated with autosomal recessive coenzyme Q10 deficiency-6 (COQ10D6), which manifests as nephrotic syndrome with sensorineural deafness. Alternatively spliced transcript variants encoding different isoforms have been described for this gene. [provided by RefSeq, Jun 2012] (NCBI Entrez Gene Database, 51004)

Link: https://ncbi.nlm.nih.gov/gene/51004
Set type: gene perturbation
Association: gene-gene associations by differential expression of gene A following perturbation of gene B
Measurement: gene expression by L1000 assay

Increased expression (250):
LTF RPA3 PHLDA1 RNF167 DKK1 CETN2 COMMD8 NFATC3 SPRED2 GJA1 GGH ANXA6 MAD2L1 BMP4 S100P TMEM38B NUSAP1 SELENOP SPARCL1 S100A7 DLGAP5 NHERF1 FABP7 SPARC TMEM14A
SLC5A6 PEG3 CSTA HOPX FGFR3 BRCA1 ALDH3A1 C7 DCK PSMD10 LYZ PRIM1 CASP2 CCNA2 DNASE1L3 GINS2 ARL3 CXCL12 CPVL COMMD10 LRRC17 SDHAF3 CDK1 DCXR SKP1
CNN3 POLE2 PDLIM3 TSPAN7 KRT5 CD59 NUP37 DLK1 RPS5 VBP1 TSPAN6 ADD3 PTTG1 ID1 HMMR LANCL1 PCLAF NUTF2 VRK1 TTN TCEAL1 TXNDC9 ESD SKIC8 FABP5
VDAC3 CDKN3 MB LHFPL6 NEK2 AGPAT5 AURKA STK10 MRPS16 GSTA4 SSR3 CDKN1B MFF DNAJC15 GZMA NXT1 C1QBP CEACAM1 BIRC5 NR2F1 AKR1B10 ADI1 PLPBP MYBPC1 TNNT1
DPYSL2 G3BP1 PCOLCE2 ADK DHRS2 RFK GLO1 ASF1A FABP1 CLIC3 DMBT1 FABP4 ACSL5 NR2F2 COL4A3 ALCAM DSN1 CST7 LYPLA1 ATP6V1D DLEU1 GSTO1 MDH1 THYN1 TRAPPC3
SPART ITGAE ABHD10 RCN2 MSMO1 PCYOX1L HBB GABARAPL2 TPX2 CCL5 PAICS PIP SDHD HIGD1A KPNA3 OXSM VCAM1 DNAJC9 SERPINE2 CCNB2 ID3 TRMT2B SCD ITGB3BP PLAT
BEX1 AGTR1 ANP32E RXYLT1 HDDC2 ZNF652 MCM6 GPX2 COPS4 HAT1 SUB1 PTPRZ1 POLB GPX3 CKS1B BMI1 PALLD ACTA2 EXTL2 SERPINA3 AIMP1 LIMA1 DBF4 PEX3 TCF21
PRMT1 UBE2N RRM2 RDH11 ACTA1 GPR65 GLUD1 NDUFB5 CYBRD1 CYTL1 TMEM106C FERMT1 COL3A1 MAT2B SRGN B4GALT6 HSDL2 IGFBP4 MSMB KLF5 S100A2 TMX1 MPO RLIG1 MGST2
SELL TFDP1 SMAD5 DHFR NXT2 PRKD3 GINS1 NDUFB6 STEAP1 ADH5 SUCLA2 ATRAID TMEM126B SLC25A46 NFE2L2 KIF11 NKG7 ME2 SMC2 PFN2 PPA2 GTF2H5 RACGAP1 AKR7A2 IDE
GTPBP8 KIF15 ALG8 ATF1 SMC6 PSMB3 ACAT2 TMEM168 CD8A ABCD3 NPY1R SCAND1 BUB1 NDUFA8 PNO1 LIPT1 RAB32 PSIP1 PRF1 ENG KRT13 PSME1 TEX30 UBE2C TDP1

Decreased expression (250):
CHAC1, ASS1, LSM5, PDZK1IP1, CD55, HSPA1A, HMOX1, DNAJA3, PLAAT3, GAB2, TFPI2, HERPUD1, MYRF, SSBP2, IRS2, ALDH7A1, MET, MX1, AHNAK2, SPON2, NVL, GNG11, ATP9A, KCNS3, CDKN1A,
SST, IPO13, MSLN, LAMB3, MT1M, CBS, HLA-C, ACSL1, CTSA, BHLHE41, BTG2, IGF2R, EPB41L3, MYO10, IFIT1, MVP, MXRA5, TXLNA, HLA-B, HSPA2, SLC1A1, GPC4, FEZ1, PFKFB3, SGK1,
MT1F, DNAJB2, FAM13A, AKAP8, NDRG1, L1CAM, PRKCSH, GBP2, MYO6, PELI1, SLCO3A1, MT1X, BIK, CLTB, PHIP, S100A11, SLC39A8, RRAGC, IFIT3, RAPGEF2, DBN1, APOL1, SERPING1, HLA-F, EMX2,
PPP1R15A, STX4, CYB5R2, PIEZO1, SKIC2, GARS1, KLK10, TPD52L1, MMP7, SLC75A1, FADS3, ITGA3, OSR2, RABEP2, FTH1, PKD1P1, MFAP3L, SFTPB, DTX4, PMEPA1, PLD3, DAPK1, WARS1, SLC38A2, TWIST1,
MBNL2, TAP1, SLC34A2, GLDC, DCLK1, PABPC4, GREM1, FLRT3, AICDA, TRIP6, BRD4, GULP1, OSBPL3, MAST4, GAS6, YBX3, SV2B, AMIGO2, INSR, TAOK3, RETREG1, IER5, SPATA20, SYBU, CEBPB,
EPS8, CNOT4, UBE2L6, PXDN, ZMAT3, DRAM1, KRT7, PPP1R1A, PLOD3, GPNMB, TENM1, ZFAND5, ASNS, NDUFV1, CA2, VAMP1, GAL, PPP2R3A, ABCC1, CPM, HLA-G, AIM2, ZHX2, FOXD1, RNPS1,
HAL, MT1H, GALNT2, MTUS1, TYMP, CD37, DEFB1, TGFA, SLC35D1, RBPMS, RHBDF1, MARF1, MMP3, NPIPA1, TIMP2, SF3B2, STS, PSAP, SPINT1, TNFSF4, POLDIP2, POU2AF1, TMEM176B, NEFH, FOXO1,
PARP12, YARS1, MT1E, TRIM22, PPL, IRF9, TNFSF10, SLC38A1, PLXNB2, FOLR1, KLK6, CTBP2, AKAP12, NEAT1, SEC62, PPP1R16B, RPS6KA2, CNIH4, ESYT1, TACC2, KIAA0930, MX2, YIPF3, HERC6, MID1IP1,
LAMP1, GABARAPL1, WSB1, CARMIL1, ITGA5, SNX13, LSR, AHNAK, STAT6, P4HB, EGFL6, LRP4, SSH3, AGRN, UQCRH, ATP13A1, RIMS3, MICAL3, CNPY3, ADAMTS1, LTBP2, FBXW7, MAST2, ZFP36, RNF128,
NPC1, WDR13, SQSTM1, CUX1, VEGFA, SAMSN1, PARP6, INPP4B, KCNJ2, TRIB1, CX3CR1, MGRN1, DST, RGCC, MBOAT7, LRP8, TIPARP, KLK11, CDR2L, LIMCH1, RNF220, RREB1, STAT3, DDX21, MGAT4B
